Organism: Homo sapiens
Source: CM4AI KOLF21J CRISPRi Gene Perturbation Atlas, Harmonizome

Up-regulated genes (213):
AANAT, ABCC8, ABCD2, ACACA, ACER1, ACOT12, ACSL5, ADAMTSL2, ADGRF5, ANKRD20A1, ANO3, ANXA2R, APOF, AQP5, ARMCX5-GPRASP2, ARPC1A, ATOX1, ATP2A3, ATP6V0A1, BCS1L, BIRC5, BRICD5, C1orf146, C1QTNF9, CACNA1F,
CALHM5, CAPN5, CCDC92B, CCR6, CD300A, CD8A, CDH22, CDH5, CDH9, CDK20, CFAP65, CFHR5, CIMAP1B, CLDN9, CLEC14A, CLEC4D, CLRN1, CMPK2, COA5, COL4A2, COPG2, CPLX4, CPSF4L, CRH, CRYBB3,
CRYBG1, CTAGE9, CXorf58, DAO, DDI1, DOK2, DSG1, ECM2, EIF4E1B, EPCIP, ERMN, ETF1, FABP1, FAIM2, FAM9C, FARP2, FOXE1, FZD1, GAB3, GALNT15, GALNT4, GATA5, GBA3, GJA5, GJB1,
GLYATL3, GNAT3, GOLGA8R, GPR22, GPR68, GSC, GSTK1, HNF4A, HSPA1L, HTR1E, HTRA4, IGSF23, IL33, IQCF3, IRAG2, ITGB7, ITIH6, IZUMO3, KCNA2, KCNK3, KLHL1, KRT80, KRT81, LILRB3, LRRC72,
LRRC74B, LSM2, LYPD6, MAG, MAMDC4, MAPKAPK2, MEOX1, MEX3D, MILR1, MRC1, MSC, MSLN, MTR, MVP, MYH7B, NANOS2, NAT16, NDP, NFILZ, NMUR2, NOTCH2NLB, NPAS4, NPBWR1, NSG2, NXPE4,
OAF, OCM, OLAH, OR2A5, ORC2, OTOR, P2RX3, PAX7, PCDHGB1, PCDHGB2, PCDHGB5, PDE6A, PDE6C, PEAK3, PECAM1, PKD1L1, PKD2L1, PLAAT4, PLN, PLVAP, PMP2, POMZP3, POTEI, POTEJ, PPP1R13B,
PSCA, PSENEN, PTGER4, PTPRQ, PUF60, RDH8, RHCG, RHOG, RHOXF2B, RIIAD1, RLN3, RMDN3, RNF115, ROPN1L, RSPH4A, RYR2, SAMD11, SAMD7, SELENBP1, SEMA4B, SH2B1, SIGLEC15, SLC16A11, SLC35G6, SLC36A2,
SLC6A2, SLC6A20, SLFN5, SLFNL1, SNX3, SPMAP2L, STKLD1, STMN3, SULT1A2, SULT6B1, SYT9, SYTL5, TAS2R8, TEKT1, TEX19, TEX48, THEMIS, TIGIT, TIPE2, TMCO2, TMCO5A, TMEM63C, TMOD4, TNN, TRIM31,
TTC9B, TTR, TYR, UNC119B, VAX2, WARS2, WDR13, WFDC8, WNT9B, ZC3H11D, ZNF835, ZNF85, ZNF875

Silenced gene: PNMA6A
